BB-65-JH59_10uM
Homo sapiens, Harmonizome dataset NIBR DRUG-seq U2OS MoA Box Gene Expression Profiles

Dose=10uM, 2,9-Diazaspiro[5.5]undecan-1-one, 2-(1H-indol-3-ylMethyl)-9-(4-Methoxy-2-pyriMidinyl)- (Novartis, 56970858)

Link: https://pubchem.ncbi.nlm.nih.gov/compound/56970858
Set type: drug perturbation
Association: gene-drug perturbation associations by differential expression of gene following drug perturbation
Measurement: gene expression by RNA-seq

Increased expression (3):
COX8A FES RPL18

Decreased expression (3):
RPL32, UAP1, SRSF2
